# A549 AMINOGLUTETHIMIDE 10UM 24H

Organism: Homo sapiens
Source: Enrichr library Sciplex Drug Perturbation Signatures 2025
Set type: genes differentially expressed after treatment with a drug or compound
Resource: https://jaspar.elixir.no/

Up-regulated or higher (499):
ABL1, ABTB2, ABTB3, ACACA, ACSL3, ACYP2, ADAM9, ADNP, AHI1, AHNAK, AKR1B10, AKR1C1, AKR1C2, ALDH1A1, ALDH3A1, ALDH3A2, ALG14, ANKLE2, ANKRD18B, ANKRD23, ANKRD33B, ANKRD52, ANLN, ANXA2, AP2M1,
AP2S1, APTX, AREG, ARHGAP11B, ARHGAP18, ARHGEF12, ARL4C, ARL6IP1, ARMC9, ARNT2, ARPC2, ASPH, ASPM, ASTN2, ATG7, ATM, ATP2A2, ATP6V0A1, ATP6V1E2, ATRN, ATRX, AURKA, BAZ1B, BAZ2A, BBX,
BCAP31, BICC1, BLM, BMPR1A, BPTF, BRCA1, BRIP1, BSG, BTBD3, BUB1, CALM1, CALR, CAMK2G, CAMKMT, CASP8AP2, CAVIN1, CCDC57, CCDC88A, CCND1, CCSER2, CDC25C, CDK5RAP2, CDKL5, CELSR1, CENPF,
CENPP, CERS6, CHD4, CHORDC1, CKS2, CLPX, CLSTN1, CLTC, CMIP, CMTM8, CNKSR3, COA1, COL4A5, COPB2, COX4I1, COX6B1, COX6C, CPLX2, CPNE1, CREBBP, CTSD, CUEDC1, CYBC1, CYRIB, DCBLD2,
DCLRE1C, DCUN1D4, DDX10, DENND4C, DENND5A, DHX9, DIAPH1, DLG1, DNAJC1, DNAJC22, DNM1, DNM2, DSPP, DST, DYNC1H1, DYNC1LI1, ECE1, EDN1, EIF2S3, EIF3B, EIF3H, EIF4E, EMP2, ENO1, EP300,
EPB41L2, EPN1, ERCC3, EYA4, FADS2, FANCC, FANCI, FARSB, FAT1, FBXO28, FLNB, FMNL2, FOXK2, FTH1, FTL, FUCA2, FYB1, G2E3, G3BP1, GAK, GAPDH, GATAD2B, GBE1, GCLC, GFPT1,
GLI2, GNAQ, GNB1, GNPDA1, GOLGB1, GPATCH8, GPHN, GPR107, GPR135, GRB2, GTF2I, GULP1, HACD3, HDAC4, HEATR1, HECW1, HEXIM1, HFE, HNRNPA2B1, HNRNPU, HNRNPUL1, HOMER2, HP1BP3, HSP90AA1, HSP90B1,
HSPA5, IARS2, IER3, IFT88, IGF2BP1, IGF2BP3, IGSF1, IGSF11, INCENP, INTS1, IPMK, IPO11, IPO7, ITFG1, ITM2B, ITPK1, JADE1, JAK1, KAT6B, KATNIP, KDM2A, KIF15, KIF18B, KIF23, KIF2A,
KIRREL3, KMT2A, KMT2B, KMT2C, KNL1, KPNA2, KPNB1, KRT18, KRT7, KRT8, KRT81, KTN1, KYNU, L2HGDH, LARGE1, LARP1, LCLAT1, LCOR, LIN52, LMAN2, LOC112694756, LOXL2, LPP, LRBA, LRP6,
LRPPRC, LYPLA1, MACO1, MAP2K1, MAP3K2, MARK3, MBD5, MCFD2, MCM4, MDM2, MDM4, MED12, MESD, MFGE8, MGST3, MICU1, MIS18BP1, MKI67, MMAB, MORC4, MPDU1, MPRIP, MRC2, MROH1, MRPL20,
MTHFD1L, MYH10, MYH9, MYO10, MYO5A, NAPEPLD, NARS2, NASP, NBAS, NCAPD2, NCKAP1, NCOA3, NEDD4L, NFIB, NIN, NOL4L, NOP58, NOSIP, NR3C1, NR6A1, NRAS, NRCAM, NRP2, NSD1, NSD2,
NTRK3, NUDT5, NUP153, OCRL, OS9, OSBPL9, PACSIN2, PALLD, PALS2, PAPOLA, PBRM1, PCDH9, PCF11, PCSK6, PDE4D, PDE7B, PDIA3, PDIA6, PDSS2, PDZD8, PHACTR2, PHACTR4, PHF12, PHF14, PHF20L1,
PHGDH, PHIP, PIF1, PIK3CB, PKM, PLCH1, PLD5, PLEC, PLEKHM2, PLXNB2, PMEPA1, POLA1, POLG2, POLK, POLR1A, POLR2L, POTEF, PPDPF, PPIB, PPP2R5E, PPP3CA, PRELID1, PRKCE, PRKDC, PRKRIP1,
PRR11, PRR14L, PRRC2C, PRXL2A, PSD3, PSMA4, PSMB7, PTBP3, PTK2, PTMA, PTMS, PTOV1, PTPN11, PTPRA, PTPRM, PTRH2, PUM1, PUM3, PVR, RAB3GAP1, RABGAP1L, RABL6, RACK1, RAD23B, RANBP2,
RAP1A, RBBP4, RBFOX3, RBM28, RCC1, RMDN1, RMND5A, RNF213, RNF214, ROCK2, RPH3AL, RPL15, RPL27, RPL28, RPL29, RPL30, RPL31, RPL38, RPLP1, RPRD2, RPS20, RPS5, RPS6, RRP12, RRP36,
RSL1D1, RSRC1, RTF2, RTN4, RXYLT1, RYK, S100A6, SACS, SAMD4B, SAP130, SAPCD2, SBNO1, SCARB1, SCD, SCFD2, SEC24C, SET, SETD7, SFPQ, SFSWAP, SIPA1L1, SIPA1L3, SKAP2, SLC19A1, SLC25A12,
SLC30A9, SLC31A1, SMAD3, SMARCD1, SMC1A, SMC4, SMURF1, SMYD3, SND1, SON, SPTAN1, SPTBN1, SPTLC2, SREK1IP1, SRFBP1, SRGAP2, SRPK2, ST3GAL4, STAT3, STAU1, STAU2, STIL, STIP1, STXBP4, SUGP2,
SUZ12, SYNM, TAC4, TACC3, TAF4, TAF7, TAOK1, TARS1, TBC1D14, TEAD1, TFAP2A, TFRC, THADA, TKT, TLE5, TLN1, TM4SF1, TMCC1, TMEM131, TMEM164, TMPO, TMSB10, TMSB4X, TMTC3, TNS3,
TOB1, TOP2A, TPR, TPX2, TRAF3, TRAM1, TRAPPC11, TSC2, TTLL10, TUBA1B, TUBB, TUT4, TXN2, TYW1, UBB, UBE2G1, UBE2I, UBE2N, UBL4A, UBQLN1, UGGT1, URI1, USO1, USP32, UTP20,
UTRN, UTY, VEZT, VGLL4, VIM, VPS72, WASL, WDHD1, WDR72, WWC1, XPC, XPR1, XRCC5, YARS1, YWHAE, ZBED5, ZBTB35, ZBTB38, ZC3H3, ZCCHC2, ZFHX3, ZNF326, ZRANB3, ZSWIM6

Down-regulated or lower (500):
ABCC2, ABCC3, ABCC4, ABHD2, ABHD3, ACAD10, ACBD3, ACTG1, ADAM10, ADD3, ADGRE5, AFF1, AGAP1, AGFG1, AK1, AKAP13, AKAP8L, AKT3, ALDH2, ALKBH5, ANK3, ANKRD17, ANKRD27, ANKRD30A, ANO5,
ANXA4, AP1G1, APBB2, APP, APPL2, ARF4, ARFGEF1, ARHGAP26, ARHGAP5, ARHGEF11, ARHGEF28, ARID1B, ARID4B, ARIH1, ARL6IP6, ARMC1, ASAH1, ASAP1, ASH1L, ASXL1, ATP11B, ATP11C, ATP1B3, ATP2B1, ATXN3,
AUTS2, B4GALT1, BAIAP2L1, BASP1, BCCIP, BCL2L1, BIRC6, BMERB1, BMPR1B, BRAF, C5, CACNA1D, CACNA2D1, CALU, CAMK2D, CAPZB, CARMIL1, CASP9, CBFA2T2, CCDC91, CCNK, CCNT2, CD38, CD46, CD55,
CDC123, CDC42BPA, CDC42SE2, CDC50A, CDIN1, CEMIP2, CFH, CHD9, CHKA, CLIC4, CLIP1, CLIP2, CLYBL, CMTM6, CNPY2, CNTN1, CNTNAP3B, COG5, COL4A3, COL4A4, COL5A2, COPE, COQ8A, CP, CPLANE1,
CPT1A, CRIM1, CRK, CRLF3, CRTC3, CS, CSGALNACT1, CSNK2A2, CSTPP1, CTSA, CUX1, CYB5B, CYBA, CYFIP1, CYSTM1, DAPK2, DARS1, DCP1A, DCTN2, DENND2B, DENND6A, DHX15, DHX32, DMXL2, DNAAF9,
DNAJC11, DNMBP, DOCK1, DOCK5, DRC8, EEF1D, EFNA5, EHBP1, EIF3A, EIF3D, ELF2, ELL2, ELMO1, EML4, EPB41L5, EPC1, ERBB3, ERC2, ETNK1, EVA1C, EXD3, EXT2, EXTL3, EZR, FA2H,
FAM133B, FAM13B, FAM168A, FAM20B, FAM222B, FARS2, FBXL20, FBXO11, FCGBP, FCHO2, FGA, FGB, FGD6, FGG, FHIT, FHL2, FN1, FNDC3A, FNDC3B, FOSL1, FOXJ3, FOXK1, FOXP1, FSTL3, FTO,
GALNT11, GEN1, GLG1, GLRX3, GLS2, GMPS, GOLGA4, GOLM1, GPCPD1, GPRC5A, GPRIN3, GPX2, GRAMD1A, GRAMD1B, GRN, HADHB, HDLBP, HECTD1, HERC1, HERC4, HGD, HIBADH, HIF1A, HIP1, HM13,
HOOK3, HSPA9, IARS1, IFNAR2, IGF2BP2, ILRUN, IMMP2L, INO80, INTS6, IQCB1, IQGAP1, IREB2, IRS2, ITGB5, ITPR2, JMJD1C, KANK1, KANSL1, KCNT2, KHDC4, KIAA1671, KIF13B, KIF21A, KLF5, KLHL5,
LARP4B, LARS2, LGR4, LIMS1, LMNA, LMTK2, LNPEP, LPGAT1, LRCH3, LRMDA, LSM14A, MACROD2, MAML3, MAP1B, MAP3K13, MAP3K14, MAVS, MED13, MFF, MFSD11, MGLL, MICAL3, MISP, MLPH, MSH3,
MTA3, MTCL1, MTCL2, MTUS1, MUC5AC, MUC5B, MYL6, MYO1E, NBEA, NCAPG, NCOA6, NEDD4, NF1, NFAT5, NFATC3, NFE2L2, NFIA, NINL, NIPSNAP2, NPRL3, NQO1, NR2C1, NR4A1, NRG1, NRIP1,
NT5C2, NTN4, NUFIP2, NUP107, OGA, OPHN1, OSBPL10, OSBPL3, PA2G4, PACS1, PAFAH1B1, PAPPA, PARD3B, PCDHB16, PCED1B, PCSK5, PCYOX1, PDE10A, PDE1C, PDE3A, PDE7A, PDIA4, PDK4, PDXK, PEAK1,
PER2, PHF21A, PIK3C2A, PLA2G4A, PLAUR, PLCB1, PLCB4, PLPP1, PLSCR4, PM20D1, POGZ, PON2, PPIA, PPM1B, PPP1R12B, PPP1R9A, PPP3CB, PRKAA1, PRKACB, PRMT7, PRPF3, PRRC1, PSME3IP1, PSME4, PTEN,
PTER, PTGES3, PTGR1, PTGS2, PTP4A1, PTPN12, PTPRF, PTPRJ, RAB10, RAB1A, RAB2A, RAB35, RAI14, RALGAPA1, RALY, RAPH1, RASAL2, RASEF, RB1, RB1CC1, RBM10, RBM39, RBM6, RDH10, RECQL,
RERE, RHBDD1, RHEB, RHPN2, RICTOR, RIN2, RIOK3, RNF115, RNF145, RNF170, RNGTT, ROBO1, RORA, RPGRIP1L, RPL10A, RPL13A, RPL27A, RPL32, RPL8, RPLP0, RPS13, RPS24, RPS9, RSU1, S100A11,
SANBR, SARS2, SCAF8, SCMH1, SDCCAG8, SEC31A, SEC63, SEPTIN6, SEPTIN9, SETBP1, SETD5, SF3B1, SH3D19, SH3GLB1, SHLD2, SIN3A, SINHCAF, SKIL, SLC20A1, SLC20A2, SLC23A1, SLC25A2, SLC38A1, SLC38A2, SLC39A11,
SLC39A7, SLC45A4, SLMAP, SLTM, SMARCA1, SMOC1, SNX17, SNX9, SOS1, SPATS2, SPATS2L, SPRED2, SQSTM1, SRPK1, SSH2, STX5, SYNE2, SYT17, TACC1, TAF15, TAF3, TANC2, TANK, TAOK3, TAX1BP1,
TBC1D8, TCEA1, TCF12, TCOF1, TFPI, THRB, THSD4, THSD7A, TM4SF20, TMED10, TMEM127, TMEM156, TNFRSF10B, TNFSF15, TNKS, TNS4, TOGARAM1, TOP2B, TP53, TP63, TPM4, TRAPPC12, TRAPPC8, TRERF1, TRIM2,
TRIM66, TRIP12, TRIP4, TSC22D1, TTBK2, TTC19, TTC6, TUBB6, TUBGCP2, TUT7, TXNRD1, UBAC2, UBAP2, UBE2H, UBE2K, UBE4B, UBN2, UBXN2A, UBXN4, UBXN7, UGDH, UIMC1, UNC13A, USP34, USP36,
VCP, VMP1, VPS13D, VPS53, VPS54, VTI1A, WWOX, WWP1, YAP1, YBX3, YWHAQ, YWHAZ, ZBTB20, ZBTB4, ZCCHC7, ZFAND3, ZFX, ZHX2, ZNF292, ZNF331, ZNF33A, ZNF398, ZNF652, ZNRF3, ZSWIM5
